Organism: Homo sapiens
Source: Enrichr library LINCS L1000 Chem Pert Consensus Sigs
Set type: genes differentially expressed after treatment with a drug or compound
Resource: https://maayanlab.cloud/sigcom-lincs/#/Download

Up-regulated or higher (245):
ACOT13 ACYP2 ADIRF ADORA2B ADPRM AGA AHNAK2 AK5 AKR1C2 ALCAM ALDH3A1 ALOX5 AMACR ANXA1 AP3S1 AQP4 AQP9 ARG1 ARHGDIB ATP6V1G1 ATP8B1 BANK1 BASP1 BCL2A1 BCL3
BIK BLVRB BMP4 BTK C1QA C1QB C1QTNF3 C5AR1 CA12 CASP2 CCNB2 CD52 CD9 CDH6 CEMIP CEPT1 CHI3L1 CHRNA9 CIAO3 CKS2 CLIC5 CLU CNIH1 COA1 COA3
COG7 COPS7A COX7A2 COX7B COXFA4 COXFA4L2 CRABP2 CRIPT CRYL1 CST7 CSTA CTNND1 CYP4B1 DCXR DERA DHRS3 DMAC2L DNAJC15 DNTT DPYD DYNLT1 EAPP EIF2S3 EIF4E EMP2
ENPP4 EPHB2 EREG EVI2A FBN2 FBXO11 FGGY FOLR1 FPR1 FPR3 FST GCA GGH GJA1 GOLT1B GPR137B GPRC5A GSTO1 HILPDA HINT1 HLA-DQA1 HLA-DRA HNRNPL HPRT1 HSDL2
HSPA2 HTRA1 HUS1 ICAM2 ID1 ID3 IFI27 IFI6 IFITM2 IFRD2 IGFBP1 IGFBP2 IGLL1 IKZF1 IL7R ITGB3BP ITGB4 KLK6 KRT20 KRT6A LAMA3 LIPA LITAF LOXL2 LPAR1
LSM2 LTBP1 LYRM4 LYZ MAD2L1 MAGT1 MAT2B MDK MED18 MED28 MED6 MLF1 MMD MMP10 MMP13 MMP9 MNAT1 MRPL13 MRPS16 MSR1 NAT1 NDFIP1 NDUFB6 NDUFB7 NEBL
NMU NNMT NSL1 NUTF2 OPN3 OSTF1 PAK1IP1 PDCD10 PECR PEX2 PGK1 PIR PKIA POLE3 POLR2G PPBP PPID PPM1B PRMT3 PRPF4 PSMA6 PSPH PTGES RAPGEF2 RBM3
RCN2 RER1 RGCC RGS13 RGS3 RGS4 RNF5 ROBO1 RPA3 RSL24D1 RUBCNL S100A12 S100A2 S100A4 S100A8 S100A9 SCEL SERINC5 SERPINA1 SFN SFTPD SGMS1 SLC25A14 SLC25A46 SLC2A1
SLC2A5 SLC39A8 SMC1A SNRPG SNX3 SORL1 SPATS2 SPCS3 SQOR SRGN SRPX2 SSBP2 SST ST3GAL5 STEAP1 TAF7 TBX2 TCEAL4 TCL1A TDO2 TFR2 TGFBI TGIF1 TMEM100 TMEM106B
TMEM14B TMEM165 TPD52L1 TRAPPC2 TREM2 TSPAN31 TSPAN6 TYROBP UBL5 USP7 UXT VAMP8 VCAM1 WASHC3 YEATS4 ZBED8 ZCCHC10 ZNF226 ZNF329 ZNHIT3

Down-regulated or lower (247):
MAGEA12, ITGA7, SNAP25, SMTN, MITF, GSDMB, KCTD14, HIP1R, USP9Y, LAMA2, OLFM4, EIF3A, APOD, CX3CL1, COL6A1, DST, VNN1, G0S2, CES3, EEF1A2, ACTG2, CCL5, GABRP, COL14A1, BST2,
VCAN, SNRNP70, AP2A2, SRSF5, MAGEA3, HNRNPM, TBX3, SLC24A3, CNN1, POSTN, KLC1, SETBP1, RBM47, INPP4A, CREB3L2, LGR4, ARHGEF7, SPINK1, PODXL, RRS1, CAPN2, STX3, STON1, ACADVL, SCRIB,
EPB41L3, AHCYL1, COQ8A, FAM50A, RAP1GAP2, RASSF4, AACS, ASRGL1, MYLK, MXI1, NBPF10, SERPINB2, FLNA, ZDHHC11, GZMA, STC1, FBLN1, HSPB8, TCN1, CCN2, DENND5A, E2F2, PYGB, GZMB, MLXIP,
ACAD8, CRISPLD2, TSPAN4, RPS4Y1, AZGP1, PROM1, ZW10, PNN, EFHD1, FGF9, ZBTB18, SYNM, MXRA5, AKT3, S100A10, PBX3, DLD, OBSL1, GPI, KRT18, RND3, GYG2, MPRIP, CDK5RAP3, NCALD,
TRIM44, COL1A2, PHF10, GSTM3, TGFBR3, CKB, RBPMS, EXOC7, AMDHD2, RASA4, HSPA6, BEX1, SRRT, PLIN2, RNF128, MMP7, ADCY1, SOAT1, SUN1, MXRA7, SMARCC2, MGP, COL3A1, CLTB, SCPEP1,
JUND, CCNL2, CXCL12, SLC26A2, RUSC1, REC8, ANK2, MYH11, HMGCS1, INPPL1, PDZK1, GOLGB1, SLC20A1, BTBD3, MST1, PTGIS, KDM5D, SCGB2A2, GBP2, ZNF589, PAN2, NFIB, PCSK1, TLE2, GOLGA8H,
CASP10, CRYAB, SLC39A14, TRIP6, DLG5, PDZK1IP1, RFX5, IGFBP5, ISL1, PLCG1, CES1, CHRDL1, LY6E, YES1, FHL1, EIF1AY, MAMLD1, PNMA1, CD40, PGGHG, NR2F2, VCL, SFRP4, NCAM1, PILRB,
RRP12, IGF1, STIP1, ACO2, CALD1, ESYT1, PALLD, PLXNB2, STX16, SFRP1, KIF14, SCD5, ELMO2, PTGS2, ITIH5, ARHGEF40, MAGEA6, PARP2, AQP1, IL17RB, NKG7, NHERF1, NINL, PMP22, CBX6,
CCN1, NPIPA1, GCNT3, DSP, COL1A1, KCNJ16, PDGFRA, NACC2, METTL17, CHGB, NID1, PPP1R1A, MSX1, SULT1C2, LGALS2, MAP1B, FBLN2, SVIL, PBX1, ADAMTS1, CHD8, GLG1, LAMB1, COL6A2, C1S,
SERPING1, NR4A1, FSTL1, CPSF1, PDLIM2, INAVA, COL15A1, INSR, SETD5, MGLL, TENT5A, AP3D1, PLCB4, ZNF532, TFF1, MICAL1, C3, GOLGA8A, PDZRN3, NXF1, AHNAK, HOXC6

Gene list: Naloxone-Benzoylhydrazone
